Organism: Homo sapiens
Source: Harmonizome dataset Tahoe Therapeutics Tahoe 100M Perturbation Atlas
Set type: drug perturbation
Association: gene-drug perturbation associations by differential expression of gene following drug perturbation
Measurement: gene expression by RNA-seq

Increased expression (100):
STC1, CXCL8, CEMIP, HDAC9, ABL2, FNIP1, MAGI2, NFATC2, ITPR1, B2M, SOD2, NAV2, EGR1, OSBPL8, PPP1R15A, SPOCK1, ZSWIM6, SQSTM1, RAB7A, RND3, PDLIM5, EML5, EIF2AK2, HMGA2, PALM2AKAP2,
MMP12, SMAD3, STK10, RABGEF1, ARIH1, NFAT5, ASAP1, CADM1, LYST, VPS13C, AGPAT5, HPCAL1, HLA-E, MYO9A, EXOC4, CLIP2, LRMDA, TMEM132D, SLC4A7, CAMTA1, RALY, SLC39A14, MCL1, KCNMA1, COL4A1,
FAT1, PLSCR1, RPS8, FMNL2, IL1B, ETS1, JUN, BPTF, PARP14, EPAS1, ZBTB38, FHIT, SP100, EXT1, RAI14, FOSB, RPS4X, RPLP1, SFTPA2, FOS, HERC4, ARL4C, PLIN2, GOLGB1, ERRFI1,
TFPI2, GLS2, RPL23, YWHAE, LHFPL2, RPS17, FGFR1, PIK3R3, PARD3, CTSL, LPP, AGO3, IFIT3, ATP2B1, NBEAL1, WDPCP, HLA-A, ANXA2, IQGAP1, ABTB2, LRRC23, N4BP2L2, DOCK1, MMP2, SVIL

Decreased expression (100):
FN1, SPARC, NDRG1, COL1A1, COL1A2, VIM, ITGB1, MYH9, POTEF, FRMD4A, TMSB10, ZEB1, TIMP3, PSD3, UBR5, PTMA, COL6A1, SETD5, PGK1, CALD1, MSN, PTPN14, RTN4, COL6A2, COL5A1,
GAPDH, RBM39, DLG1, UBA6, PDIA3, BRWD3, IQCJ-SCHIP1, TNNC1, PKM, NRP1, MAP3K2, VEGFA, MEF2A, TPM1, ANLN, TMEM178B, ZNF292, SEPTIN7, TBL1XR1, IFI44, RNF24, NUCKS1, GARS1, GPCPD1, CAPZB,
LRRFIP2, FLNB, P4HA1, MKI67, GNAS, ZFAND3, PFKFB4, CENPF, ZMYND8, SMC4, ZMYM2, PLOD1, HSPA5, NBAS, RBPJ, CCNL1, TGFBI, PNISR, YEATS2, DSTN, INPP4B, ZNF148, PFN1, XPO1, HLA-B,
MGAT5, SPAG9, P4HB, BBX, STAT1, TMEM39A, MAP4, P4HA2, FAM162A, NKTR, DIAPH3, TPX2, THBS1, ASPH, NUP58, ACTR2, LDHA, IFI6, AFAP1, ITGA1, TFG, SERPINH1, RFX7, PDE10A, OGT

Set: ULK-101_RPMI-7951
ULK-101 perturbation in RPMI-7951 cell line (Tahoe Therapeutics)
